# NCOR1 (DataSet_03_192)

Organism: Homo sapiens
Source: KnockTF
Method: differential expression after knockdown or knockout of a transcription factor or cofactor; direction is not given

Most changed genes, in the source's order (500):
LRRN1, CBLN2, NCOR1, CAMK2N1, LMNB1, BRDT, PLA2G2A, MRPL45P2, DUSP23, PABPC5, ALCAM, BTG1, S1PR3, ADSS2, ASRGL1, SEMA3C, ZNF703, SYT4, EIF1AY, LOC100272216, COLEC12, INPP4B, OCLN, SI, RCAN3,
KLHL1, FN1, ZNF680, STYX, GRB10, HIPK3, SLC38A4, ADAM2, SHISA3, EPHX4, MANEA, LAMA1, GTF2E2, UNC5D, DSEL, CCDC141, ALDH1A3, MCCC2, IRX3, CENPN, YOD1, RAG2, GPX8, NAIP, SH3RF1,
PNMA1, IL6ST, RASSF3, TOP1MT, TUBA1A, LPCAT3, DIRC1, AIDA, DDC, CLIC3, ASS1, UGT2B28, CTBS, STYK1, KRTAP4-7, ENO2, GNAI1, BEND4, DAPK3, LSM14A, NUDT15, USP43, KLK2, KLHL32, PPFIBP2,
ABCG1, IGSF5, GADD45G, HMGCS1, TWSG1, CDK8, COLCA1, SEC24D, TMPRSS2, SLC45A3, SEMA6A, ELL2, ST6GALNAC1, LAMP2, ADD3, PPP1CB, ARL2BP, HES6, DHRS2, SERPINI1, APLP1, C9orf152, CPLX1, DDAH2, ALDH3B2,
MEIS1, RPS6KA3, THUMPD1, ANG, FRK, TP53I3, DPYSL2, STX19, HSD17B11, FAM110B, CARNMT1, MYRIP, THG1L, GNB1, SCAMP1, RTN1, ODAM, ANXA3, FNIP2, GALP, DEPDC1B, MTMR9, FAM171A1, ZNF708, KRT13,
STXBP5L, ANKRD46, CCL27, ANKRD29, TM7SF2, SCD5, NRP1, ADRA2A, IGFBP3, SEC23A, SELL, CLCA3P, CBFA2T3, STX3, IMPDH1, S100A11, SLC41A1, HMGN5, TMEM184B, FAM47B, IL17F, GTF2H2B, MYNN, BARD1, PLPP2,
PSD3, ALDH2, EMP2, NFIL3, IL6R, DCAF4L1, FOXN3, ABCB11, KRT222, FPGT, AGBL2, CDH12, TNFSF15, JDP2, NMU, RTN4RL1, SREBF1, CDK18, LIFR, HMGN4, UGT8, CYFIP2, MSTN, ANKRD22, LAMB2,
IQGAP2, SLC4A4, DEPDC7, SQLE, FUNDC1, BROX, GALNT3, TIMP2, PALM3, CLN8, H2BC1, SEPTIN10, OSBPL8, RFESD, WLS, STATH, YWHAH, TMEM135, KRT16, HSPA13, C1orf116, S100B, LOC100132891, LRRC3B, ME1,
KCNMA1, RLN2, NME5, ANKRD33, RAB26, PDE10A, SLC19A2, LRRC23, LAMA5, DNMT1, ANO10, MIR3682, KLF10, FEN1, AMELY, PLPPR3, GNG8, MCF2L2, DEGS2, CDC23, SLC10A7, CPNE2, MSX1, THEMIS, CFC1B,
STK39, RTF1, HAMP, DHCR24, C16orf54, ZNF658, MBOAT2, P2RX3, STEAP3, IL13RA2, RAP2B, GPR137C, ACTR3BP2, BDH2, ZNF80, TMTC2, CSTA, KLK3, EPDR1, SEC24A, SEMA3E, RDH10, TSTD1, GRAMD1C, ZCCHC9,
CTSO, RIT1, NOSTRIN, ABCB10, ZBED4, ELK4, PMM1, LMLN, LAMA3, KRT20, TET1, PRR16, PRM2, FKBP5, IRF7, RNF168, UMODL1, COG6, NANOS1, TNFRSF10D, ASZ1, DEFB132, MYH3, GNA15, NPC1,
IGFBP2, PCDHB14, AFF3, FOXO3, SHCBP1, NUP54, ALDH1A1, PCTP, CETP, HACL1, COMP, CNFN, PCDHB7, MYH13, ZNF738, GALK2, PRUNE2, SNORD114-3, CDH13, GGH, DMRTA1, SLC7A2, HYCC2, FBXO33, AMIGO2,
THRB, ANXA9, MTFR1, MAST4, FDXR, CBLN1, WHAMM, IMPG1, LGSN, MAOA, NACAD, BTN3A3, TTC28, PPM1H, REXO1, ZSCAN1, SYBU, TBC1D13, DCAF17, CHEK1, EFNA3, QKI, BTN3A2, ARHGEF3, NMBR,
FBXO38, KLHL28, SERPINA7, REEP3, USP38, MMP16, SNORA78, SNHG32, B3GALNT1, SLC33A2, MACIR, NTSR1, GK5, PTTG1, RALGDS, TOMM70, POU4F3, TCEAL3, ERGIC2, CADPS2, P2RY6, ARFGEF3, ARRDC3, CCDC102B, ABHD2,
NFE2, ZNF99, KLHL15, LAPTM4B, NKG7, TDP1, FBXL8, IL10RB, SSX1, GTF2I, ZNF804B, MRPS6, MT1F, TEX12, SS18L1, ZFP14, ABCA12, SLC10A4, SIPA1L2, GOLGA6A, HSPB9, NEUROG3, PUDP, KLRF1, IFNA16,
AKAP3, FBLN2, SH3BGRL3, FDFT1, MT1H, KCNN2, SNAI2, GPR35, MAGEA11, TFPI, GALM, MAN2B1, ENTPD5, ARHGAP36, SLITRK3, ANKRD30BP2, ZDHHC20, TIFA, MYEOV, PSME1, MT1X, SDC2, NANP, LHX8, DSPP,
CRISPLD1, CXCL5, LRRC19, VRTN, WWC3, KRTCAP3, DPY19L2P2, FGF8, LDLRAD3, ZBED3, NEDD4L, IFI27, CDK4, STEAP4, NEUROG2, MRS2, POLR3G, NCEH1, PTTG3P, FNDC3B, DDX6, CD59, STK35, SMIM43, ZNF90,
SLC44A4, PIH1D2, BMPR2, PLXDC2, DENND11, TTC39C, ZBTB10, HMGA1, SLC17A5, ATP1B1, SLC16A6, GSTM3, TAB3, TRPS1, MED28, SAR1B, TM7SF3, ACAT2, CYB5R4, LGALS8, MBNL3, LARP6, CCDC110, LDHAL6B, FGFRL1,
TSPYL4, ORAI3, SBK1, MT1E, RHOBTB3, NUP58, ACOT13, ERO1A, NAPSA, GJA3, PACSIN1, CRYBA1, COL6A1, TCF24, GHRH, ZMIZ1, PLCZ1, ADGRD2, CD46, CORO1C, GPNMB, LOXL1, LMNB2, SLC12A5, RNASE4,
ZFHX3, COL5A2, NRTN, DNAJC24, AQP3, COASY, MPZL3, SCT, OSCP1, ZNF431, ETAA1, PRG4, BTF3P11, CAMLG, SMR3B, CFAP206, H4C11, ZBBX, PRSS35, C19orf18, CDYL2, CELSR2, GNPDA1, PIWIL4, DNAJC28
